Organism: Homo sapiens
Source: Enrichr library LINCS L1000 Chem Pert
Set type: genes differentially expressed after treatment with a drug or compound
Resource: https://clue.io/

Up-regulated or higher (200):
CTNNA1, LIMCH1, CXCR6, BCL6, CARD8, THRA, RIPOR1, CASQ2, ARHGAP28, ZXDB, NCR3, PPIG, ZWINT, ARID4B, APBA1, CEP68, TAF1A, HIGD1B, CHERP, HSPH1, IL17RC, OPRM1, MEIS3P1, EI24, BEST2,
VCAM1, SLC17A7, RAB3GAP2, NOP14-AS1, CA12, DSG2, BMAL1, CACNA1F, MTMR7, DDX52, LST1, NBR1, LHCGR, CCKBR, KRIT1, HCG4B, CRYGB, DBH, CEP57, CLASP2, APOOL, CHD5, COL1A1, RREB1, ZXDC,
DAPK1, BDH2, BTD, MCOLN1, AOX1, CLDND1, ATP6V0A1, GRM1, BAP1, CNTNAP2, HOXD1, ABL1, ACAT2, DNAJC15, PPP6R1, CDKN2D, TCP10L3, SPP1, COPS8, SNX6, COPS7B, RAD50, ADAM22, SIRT3, PAGR1,
RMC1, RASA1, FBXO24, ZC3H7B, HEXB, CCND2, GHR, AQP1, RC3H2, WWC2, DST, GALR2, NTRK2, BTF3, GSC2, SLC26A1, DPH5, DTL, AKR1C2, APBB2, DHRS12, CLU, P4HA2, DLGAP1, TADA3,
IFT122, CCNA2, BNIP3, PNP, CNPPD1, CCNA1, NSG2, ARMC6, CACNA1D, KAT8, NFKBIA, LOC145678, CCDC144A, ENDOU, GADD45A, ENSA, PTK2B, AURKA, DNMT3L, TIMP2, AGO2, PPP1R3D, BBX, CS, CHIT1,
CDK10, HS2ST1, ITGB4, PDGFRA, GK, ARHGDIA, ANP32A, CPNE6, FAM168B, C2CD2L, AVEN, EN2, ZNF586, ELP4, ATP6V0A2, TMT1A, EHD1, COLGALT2, ADA, CLPX, DPM2, CAPRIN1, ZNF862, DKFZP434A062, FAS,
PKP3, CMPK1, MAP2K2, KDM4C, DICER1, NFIB, ACOT9, CAPN1, ANKMY2, HAB1, ADAM23, ZNF91, PTN, MIA2, EEA1, CFH, PLS1, FRS2, KDM6A, CRH, ZWILCH, H2AX, ETF1, GNAI2, MXI1,
ADCYAP1, NOX4, INVS, ECEL1, KAT2B, GTF2H3, DYRK2, GNAI3, KRAS, DMTN, CRYGC, NOTCH1, CHRD, DCUN1D4, ABCF3, ABCC3, AKR1C3, LAMB4, SMC1A, BAX, CRISP1, EDEM3, BHMT2, PRPF18, LIG3

Down-regulated or lower (164):
RAC2, ASB8, CHRNA4, ZNF839, CHD3, CABIN1, PUM2, ZNF84, ACTR5, CAPZB, ERAP1, GUCY1A2, CAPN2, AGER, GPATCH3, UBE3C, TMCO1, CES3, EFCAB14, ZRSR2, HMG20B, CROCC, FBLN2, CD4, ASB1,
MNAT1, ZZEF1, CGA, CASK, DEGS1, ARHGAP25, ASGR2, FUBP1, COX7A2, ATP2C1, MOG, ATP9A, COA1, ADCY2, BLK, SLF2, CCHCR1, GATA3, EIF2AK1, PLK1, UTP25, ZNHIT1, LINC01565, ADCY1, HLTF,
FRMPD1, ZSCAN16, CD7, RFX5, GLOD4, AMD1, TCERG1, ARAP2, ALDOC, CAPRIN1, ASMT, TOX4, HFE, POLD4, APEH, DHDDS, ARHGEF12, ZP2, CASP10, DIMT1, GMNN, AKR1C1, B3GALT1, ZZZ3, ADSL,
SHB, ARID4B, POLR1HASP, AARSD1, P2RY13, CD3G, EBP, DMP1, ATP2A3, RAB3GAP1, DUSP4, EPS8L3, SYNE2, STAT5B, ADD3, PIGB, CD80, ZSCAN12, DENND1C, HEMK1, CALY, CETN3, CDC14A, CSPG5, DDX43,
DAXX, HLA-DRA, LRCH1, GGCX, POP4, CLCA1, LAGE3, CYLD, C2, ATP5MG, BCLAF1, ZPBP, NPAS2, MYL9, AFF1, PRDX6, ADAM12, ELAVL1, ZNRF4, CD244, CYP1A1, USP14, VAV3, DNAJA2, DNAJC4,
GNPAT, HLA-DMA, GABRR2, AASDHPPT, COPB2, KLF15, DGCR6L, CTTN, FBRS, GPR161, ZYX, QTMAN, ZNF93, TRAPPC6A, AGK, DBP, HEATR1, FBXO11, BMP4, MYO1F, GRM4, ARL6IP4, DSCC1, TAF6, FKBP1A,
APAF1, ATP6V1D, BAZ2A, OXCT1, DNAH17, DVL2, TOP2A, CXCR1, ELK4, CLINT1, DSP, WIPF2, SMNDC1, ARHGAP35

Gene set: CPC014 MCF7 24H-trichostatin a-10.0
